# KCNE5

Organism: Homo sapiens
Source: CM4AI KOLF21J CRISPRi Gene Perturbation Atlas, Harmonizome

Up-regulated genes (209):
ABCC11, ACKR5, ADAT3, ADGRG7, ADH1B, AEBP1, AGBL4, AKR7A3, AMER1, ANXA13, AP1S1, APBB1IP, APOB, ARAF, ARMCX5-GPRASP2, ARSA, ATP10B, ATP5PD, BBS10, BCO1, C1QL2, C2CD4B, C2orf66, C8orf48, CABLES2,
CALHM3, CARNS1, CBR1, CCR4, CD164, CELF3, CES4A, CFAP65, CFAP97, CFP, CHRDL1, CHRNG, CHSY1, CIITA, CIMAP1A, CIMIP6, CLEC19A, CLRN1, CMPK2, CNTNAP4, CPA3, CPO, CPSF4L, CSTL1, CT45A10,
CTAGE15, CTU2, CYYR1, DMRT1, DNAAF6, DPP8, DQX1, DRC5, EFCAB12, EIF4E1B, ENAM, ENDOV, EPHA2, EPO, ESAM, FAM216B, FAM221A, FAP, FBXO47, FGR, FKBP1A, FOXA1, FOXP3, FUCA2, GADL1,
GAS2L3, GDF6, GFER, GINM1, GIPC3, GJC2, GLUD2, GNLY, GRAMD1A, GRAP, GRIA3, GSTT4, HAPLN3, HBA1, HGD, HINFP, HSF4, HTRA4, IFNL1, IL17B, KCNA1, KCNK4, KIRREL2, KRT222, KRT80,
KRTAP21-3, LCN2, LGR5, LMAN1L, LMOD2, LPA, LRRC3, MALSU1, MAP3K19, MARK1, MECR, MED11, MEIOSIN, MEIS1, MFAP5, MLEC, MLLT1, MOSPD2, MSC, MT1A, MYH13, NCF1, NFE2, NGB, NLRP3,
NPBWR1, NPPA, NR0B1, NSD1, OR14J1, OR51B5, PAN3, PANO1, PCCB, PCDHB4, PCDHGB3, PCNX3, PCP2, PDLIM5, PITX2, PNLDC1, PNMA5, POP5, POTEC, PRDM12, PRPSAP2, PRRX1, PSMD14, PTGER2, QRFP,
RALYL, RBM38, RCAN2, RD3, REELD1, RERGL, ROPN1, RPUSD1, SCN7A, SERPIND1, SHISA7, SIGLEC11, SLC19A2, SLC22A10, SLC22A31, SLC22A8, SLC6A1, SLC6A7, SLC9A3, SMCO3, SMIM39, SMIM41, SPATA46, SPMIP9, SPOCK2,
TAFA3, TAS2R43, TAT, TBC1D26, TBPL2, TCF21, TCOF1, TDRD9, TH, THSD8, TLR6, TMEM86B, TMIGD2, TNFSF11, TNFSF4, TPD52L1, TRIM77, TRPM8, TXNDC8, UBQLNL, UGT1A5, UNC93A, USH1G, USP50, VAV1,
VSIR, WBP1L, WDR93, WFDC11, ZC3H13, ZIM3, ZMYND10, ZNF302, ZNF662
